Gene set: CPC009 HCC515 6H-BRD-K38483076-10.0
Species: Homo sapiens
Database: Enrichr library LINCS L1000 Chem Pert
Set type: genes differentially expressed after treatment with a drug or compound
Resource: https://clue.io/

Up-regulated or higher (44):
- ABCA1 (ATP binding cassette subfamily A member 1)
- ABCC8 (ATP binding cassette subfamily C member 8)
- ACRV1 (acrosomal vesicle protein 1)
- ADCY2 (adenylate cyclase 2)
- ADSS2 (adenylosuccinate synthase 2)
- ALDH18A1 (aldehyde dehydrogenase 18 family member A1)
- ALDOB (aldolase, fructose-bisphosphate B)
- AMT (aminomethyltransferase)
- AMZ2 (archaelysin family metallopeptidase 2)
- ANO10 (anoctamin 10)
- APBB2 (amyloid beta precursor protein binding family B member 2)
- BNC2 (basonuclin zinc finger protein 2)
- C2orf68 (chromosome 2 open reading frame 68)
- CA5BP1 (carbonic anhydrase 5B pseudogene 1)
- CDK16 (cyclin dependent kinase 16)
- CEP85 (centrosomal protein 85)
- CEP97 (centrosomal protein 97)
- CLDN7 (claudin 7)
- CPNE6 (copine 6)
- CTRB2 (chymotrypsinogen B2)
- CYLD (CYLD lysine 63 deubiquitinase)
- DICER1 (dicer 1, ribonuclease III)
- DKFZP434A062 (uncharacterized LOC26102)
- DPF2 (double PHD fingers 2)
- ERGIC3 (ERGIC and golgi 3)
- FGA (fibrinogen alpha chain)
- HNRNPL (heterogeneous nuclear ribonucleoprotein L)
- HSP90B1 (heat shock protein 90 beta family member 1)
- KLHL21 (kelch like family member 21)
- LYRM1 (LYR motif containing 1)
- MBNL1 (muscleblind like splicing regulator 1)
- METTL4 (methyltransferase 4, N6-adenosine)
- NOC2L (NOC2 like nucleolar associated transcriptional repressor)
- POLD4 (DNA polymerase delta 4, accessory subunit)
- PTK2B (protein tyrosine kinase 2 beta)
- RPAP1 (RNA polymerase II associated protein 1)
- SMC1A (structural maintenance of chromosomes 1A)
- SMYD3 (SET and MYND domain containing 3)
- SOX4 (SRY-box transcription factor 4)
- SQOR (sulfide quinone oxidoreductase)
- SYNGR3 (synaptogyrin 3)
- TARBP1 (tRNA guanosine 2 -O-methyltransferase TARBP1)
- TMEM258 (transmembrane protein 258)
- WASHC3 (WASH complex subunit 3)

Down-regulated or lower (21):
- AIPL1 (AIP like 1 HSP90 co-chaperone)
- AKAP13 (A-kinase anchoring protein 13)
- ALOX5AP (arachidonate 5-lipoxygenase activating protein)
- ATF7IP (activating transcription factor 7 interacting protein)
- ATP2B3 (ATPase plasma membrane Ca2+ transporting 3)
- CCDC33 (coiled-coil domain containing 33)
- CCDC40 (coiled-coil domain 40 molecular ruler complex subunit)
- CDC14B (cell division cycle 14B)
- CDC42BPA (CDC42 binding protein kinase alpha)
- CEBPZ (CCAAT enhancer binding protein zeta)
- COPS7B (COP9 signalosome subunit 7B)
- CSGALNACT2 (chondroitin sulfate N-acetylgalactosaminyltransferase 2)
- DCP1A (decapping mRNA 1A)
- ENPP1 (ectonucleotide pyrophosphatase/phosphodiesterase 1)
- ETF1 (eukaryotic translation termination factor 1)
- HLA-DRA (major histocompatibility complex, class II, DR alpha)
- IL13RA1 (interleukin 13 receptor subunit alpha 1)
- ITFG1 (integrin alpha FG-GAP repeat containing 1)
- MFSD1 (major facilitator superfamily domain containing 1)
- TMEM161A (transmembrane protein 161A)
- TMEM230 (transmembrane protein 230)
